# Rutin (trihydrate)_NCI-H1573

Organism: Homo sapiens
Source: Harmonizome dataset Tahoe Therapeutics Tahoe 100M Perturbation Atlas
Set type: drug perturbation
Association: gene-drug perturbation associations by differential expression of gene following drug perturbation
Measurement: gene expression by RNA-seq

Rutin (trihydrate) perturbation in NCI-H1573 cell line (Tahoe Therapeutics)

Increased expression (100):
EGFR, SOD2, MYH9, MCL1, NDRG1, ARRDC3, CES1, SMAD3, PLEC, PABPC1, FNDC3B, HNRNPU, FAM13A, GSK3B, NAMPT, FHIP1A, ARGLU1, PTPRJ, THSD4, MACF1, SPAG9, KDM6A, PCBP2, KMT2E, CAPZA2,
MSN, HYOU1, HOOK2, PTPN12, PYGL, RICTOR, ATP13A3, ERRFI1, KCNMA1, ADAM17, HELZ, RNF145, HNRNPA1, HSP90AB1, HIVEP2, TNIP1, UBA6, GNPDA1, RAP1B, HUWE1, RPL7, GRB10, DSPP, TOP1, CEMIP,
ERO1A, NDUFV2, ROBO1, PPP1R15A, TSC22D2, AKAP13, MAP4K4, SMURF1, PHLDA1, NFKB1, WAC, RUNX1, UBE2D3, PTMA, ABTB2, MKI67, RBPJ, SHANK2, CYLD, NCKAP1, SLCO4A1, RPL19, APLP2, SETD5, KRT18,
ENO1, TFG, CSNK1A1, SMG1, ANKRD11, HSPA8, DDX6, PUM2, PDE8A, MED13L, UBC, PPP6R3, NUP58, TPD52, UVRAG, PTK2, LAMB3, SAMD4A, SHB, NPTN, TNFAIP8, EIF4B, VOPP1, RPL3, TPM3

Decreased expression (100):
- TXNRD1 (thioredoxin reductase 1)
- GAPDH (glyceraldehyde-3-phosphate dehydrogenase)
- AKR1C1 (aldo-keto reductase family 1 member C1)
- OSMR (oncostatin M receptor)
- SLC7A11 (solute carrier family 7 member 11)
- CD55 (CD55 molecule (Cromer blood group))
- TMTC2 (transmembrane O-mannosyltransferase targeting cadherins 2)
- TPT1 (tumor protein, translationally-controlled 1)
- EGR1 (early growth response 1)
- MT2A (metallothionein 2A)
- EFNA5 (ephrin A5)
- LRP1B (LDL receptor related protein 1B)
- MGST1 (microsomal glutathione S-transferase 1)
- DDX17 (DEAD-box helicase 17)
- GM2A (ganglioside GM2 activator)
- ANKHD1 (ankyrin repeat and KH domain containing 1)
- RPS24 (ribosomal protein S24)
- CAV1 (caveolin 1)
- NABP1 (nucleic acid binding protein 1)
- GCLC (glutamate-cysteine ligase catalytic subunit)
- TRIM56 (tripartite motif containing 56)
- LGALS12 (galectin 12)
- AHNAK (AHNAK nucleoprotein)
- SMIM14 (small integral membrane protein 14)
- HLA-B (major histocompatibility complex, class I, B)
- RPL34 (ribosomal protein L34)
- PATJ (PATJ crumbs cell polarity complex component)
- FRMD4B (FERM domain containing 4B)
- WSB1 (WD repeat and SOCS box containing 1)
- PTGS2 (prostaglandin-endoperoxide synthase 2)
- NSUN6 (NOP2/Sun RNA methyltransferase 6)
- AGR2 (anterior gradient 2, protein disulphide isomerase family member)
- FAAH2 (fatty acid amide hydrolase 2)
- MORF4L2 (mortality factor 4 like 2)
- ZMYND8 (zinc finger MYND-type containing 8)
- CANX (calnexin)
- ZBTB20 (zinc finger and BTB domain containing 20)
- ARL6IP1 (ARL6 interacting reticulophagy regulator 1)
- CCND1 (cyclin D1)
- SLC38A2 (solute carrier family 38 member 2)
- TAS2R14 (taste 2 receptor member 14)
- TMSB10 (thymosin beta 10)
- ITFG1 (integrin alpha FG-GAP repeat containing 1)
- CCSER1 (coiled-coil serine rich protein 1)
- NCOA7 (nuclear receptor coactivator 7)
- MT1X (metallothionein 1X)
- BLZF1 (basic leucine zipper nuclear factor 1)
- RPL35A (ribosomal protein L35a)
- RIGI (RNA sensor RIG-I)
- MYL12A (myosin light chain 12A)
- MGAT4C (MGAT4 family member C)
- UGDH (UDP-glucose 6-dehydrogenase)
- FTH1 (ferritin heavy chain 1)
- ADGRF1 (adhesion G protein-coupled receptor F1)
- CEACAM6 (CEA cell adhesion molecule 6)
- TUT4 (terminal uridylyl transferase 4)
- GPRC5A (G protein-coupled receptor class C group 5 member A)
- PARP14 (poly(ADP-ribose) polymerase family member 14)
- SENP5 (SUMO specific peptidase 5)
- ACTG1 (actin gamma 1)
- SEC61G (SEC61 translocon subunit gamma)
- EIF4G3 (eukaryotic translation initiation factor 4 gamma 3)
- RNF169 (ring finger protein 169)
- ASPH (aspartate beta-hydroxylase)
- NBEAL1 (neurobeachin like 1)
- STAT1 (signal transducer and activator of transcription 1)
- TAF1D (TATA-box binding protein associated factor, RNA polymerase I subunit D)
- BPTF (bromodomain PHD finger transcription factor)
- GCLM (glutamate-cysteine ligase modifier subunit)
- ECD (ecdysoneless cell cycle regulator)
- PPFIA1 (PPFI scaffold protein A1)
- MCTP1 (multiple C2 and transmembrane domain containing 1)
- SPTSSA (serine palmitoyltransferase small subunit A)
- HSPA5 (heat shock protein family A (Hsp70) member 5)
- SEC24D (SEC24 homolog D, COPII component)
- CBL (Cbl proto-oncogene)
- ANKRD12 (ankyrin repeat domain 12)
- H1-0 (H1.0 linker histone)
- DDX5 (DEAD-box helicase 5)
- PLOD2 (procollagen-lysine,2-oxoglutarate 5-dioxygenase 2)
- RPLP1 (ribosomal protein lateral stalk subunit P1)
- CCNI (cyclin I)
- TPTEP2-CSNK1E (TPTEP2-CSNK1E readthrough)
- SCLT1 (sodium channel and clathrin linker 1)
- PTPRD (protein tyrosine phosphatase receptor type D)
- MON2 (MON2 regulator of endosome-to-Golgi trafficking)
- NR4A1 (nuclear receptor subfamily 4 group A member 1)
- S100A9 (S100 calcium binding protein A9)
- SP100 (SP100 nuclear body protein)
- HM13 (histocompatibility minor 13)
- EMP1 (epithelial membrane protein 1)
- SHTN1 (shootin 1)
- NPC1 (NPC intracellular cholesterol transporter 1)
- RPS21 (ribosomal protein S21)
- KDM2A (lysine demethylase 2A)
- ATG12 (autophagy related 12)
- BDP1 (BDP1 general transcription factor IIIB subunit)
- SDC4 (syndecan 4)
- RAP2B (RAP2B, member of RAS oncogene family)
- FOXP1 (forkhead box P1)
